Rimonabant_NCI-H1573
Homo sapiens, Harmonizome dataset Tahoe Therapeutics Tahoe 100M Perturbation Atlas

Rimonabant perturbation in NCI-H1573 cell line (Tahoe Therapeutics)

Set type: drug perturbation
Association: gene-drug perturbation associations by differential expression of gene following drug perturbation
Measurement: gene expression by RNA-seq

Increased expression (100):
- GAPDH (glyceraldehyde-3-phosphate dehydrogenase)
- MT2A (metallothionein 2A)
- INTS6 (integrator complex subunit 6)
- THSD4 (thrombospondin type 1 domain containing 4)
- MCL1 (MCL1 apoptosis regulator, BCL2 family member)
- HSP90AA1 (heat shock protein 90 alpha family class A member 1)
- TMSB10 (thymosin beta 10)
- PDLIM5 (PDZ and LIM domain 5)
- HOMER1 (homer scaffold protein 1)
- NABP1 (nucleic acid binding protein 1)
- ARIH1 (ariadne RBR E3 ubiquitin protein ligase 1)
- ZSWIM6 (zinc finger SWIM-type containing 6)
- FTL (ferritin light chain)
- PDE4D (phosphodiesterase 4D)
- GRAMD1B (GRAM domain containing 1B)
- NSUN6 (NOP2/Sun RNA methyltransferase 6)
- EGFR (epidermal growth factor receptor)
- RPLP1 (ribosomal protein lateral stalk subunit P1)
- CEMIP (cell migration inducing hyaluronidase 1)
- SEC61G (SEC61 translocon subunit gamma)
- PM20D1 (peptidase M20 domain containing 1)
- KCNMA1 (potassium calcium-activated channel subfamily M alpha 1)
- RPS3 (ribosomal protein S3)
- RPL35A (ribosomal protein L35a)
- DOCK5 (dedicator of cytokinesis 5)
- ACTG1 (actin gamma 1)
- RPL37A (ribosomal protein L37a)
- VCL (vinculin)
- SLTM (SAFB like transcription modulator)
- EGR1 (early growth response 1)
- SCEL (sciellin)
- IMMP2L (inner mitochondrial membrane peptidase subunit 2)
- RPS8 (ribosomal protein S8)
- CST3 (cystatin C)
- ABL2 (ABL proto-oncogene 2, non-receptor tyrosine kinase)
- RPS23 (ribosomal protein S23)
- RPL31 (ribosomal protein L31)
- RPS6 (ribosomal protein S6)
- MYOF (myoferlin)
- BCAR3 (BCAR3 adaptor protein, NSP family member)
- HERC4 (HECT and RLD domain containing E3 ubiquitin protein ligase 4)
- HIVEP2 (HIVEP zinc finger 2)
- GPHN (gephyrin)
- AREG (amphiregulin)
- BMP6 (bone morphogenetic protein 6)
- RPS12 (ribosomal protein S12)
- PHLDB2 (pleckstrin homology like domain family B member 2)
- MCTP1 (multiple C2 and transmembrane domain containing 1)
- SEMA3C (semaphorin 3C)
- ATP1B3 (ATPase Na+/K+ transporting subunit beta 3)
- PITPNC1 (phosphatidylinositol transfer protein cytoplasmic 1)
- SLC38A2 (solute carrier family 38 member 2)
- RPS29 (ribosomal protein S29)
- HNRNPH1 (heterogeneous nuclear ribonucleoprotein H1)
- SIK3 (SIK family kinase 3)
- CATSPERB (catsper channel auxiliary subunit beta)
- RPS25 (ribosomal protein S25)
- FLNA (filamin A)
- RPS19 (ribosomal protein S19)
- PABPC1 (poly(A) binding protein cytoplasmic 1)
- FUS (FUS DNA/RNA binding protein)
- APLP2 (amyloid beta precursor like protein 2)
- RIMS2 (regulating synaptic membrane exocytosis 2)
- SMOC1 (SPARC related modular calcium binding 1)
- MYO1E (myosin IE)
- CAPZA2 (capping actin protein of muscle Z-line subunit alpha 2)
- NFKB1 (nuclear factor kappa B subunit 1)
- DSCAM (DS cell adhesion molecule)
- RPLP2 (ribosomal protein lateral stalk subunit P2)
- SMYD3 (SET and MYND domain containing 3)
- RPL9 (ribosomal protein L9)
- EXT1 (exostosin glycosyltransferase 1)
- BLZF1 (basic leucine zipper nuclear factor 1)
- RPL11 (ribosomal protein L11)
- SLC9A1 (solute carrier family 9 member A1)
- HNRNPA2B1 (heterogeneous nuclear ribonucleoprotein A2/B1)
- LGALS12 (galectin 12)
- RPS17 (ribosomal protein S17)
- RPL36 (ribosomal protein L36)
- MAML3 (mastermind like transcriptional coactivator 3)
- NR4A3 (nuclear receptor subfamily 4 group A member 3)
- RPL23 (ribosomal protein L23)
- SVIL (supervillin)
- CMIP (c-Maf inducing protein)
- RPL19 (ribosomal protein L19)
- RPL12 (ribosomal protein L12)
- S100P (S100 calcium binding protein P)
- AGAP1 (ArfGAP with GTPase domain, ankyrin repeat and PH domain 1)
- CTBP2 (C-terminal binding protein 2)
- FOXP1 (forkhead box P1)
- RALGAPA1 (Ral GTPase activating protein catalytic subunit alpha 1)
- AGO2 (argonaute RISC catalytic component 2)
- MTHFD2L (methylenetetrahydrofolate dehydrogenase (NADP+ dependent) 2 like)
- RAD51B (RAD51 paralog B)
- VMP1 (vacuole membrane protein 1)
- DST (dystonin)
- BABAM2 (BRISC and BRCA1 A complex member 2)
- CXCL8 (C-X-C motif chemokine ligand 8)
- TRAPPC9 (trafficking protein particle complex subunit 9)
- MKNK2 (MAPK interacting serine/threonine kinase 2)

Decreased expression (100):
ERO1A, NAMPT, FAM13A, TXNRD1, SEMA4B, NGLY1, PTGS2, LMO7, LAMC2, SOD2, RICTOR, H1-0, CYP24A1, TMEM165, ZMYND8, ARRDC3, PGK1, CAMTA1, NDRG1, HDLBP, BRWD3, RAB27B, RBPJ, TPD52, OGA,
BRWD1, DDX17, FHIP1A, IGFBP3, P4HA1, FTH1, CES1, ATP1B1, PPP2R2A, CANX, LAMB3, GCLC, KDM3A, KDM2A, ERRFI1, SEC31A, ZC3H11A, KANSL1, YEATS2, SMAD3, ANKRD10, ANO6, HNRNPU, SLMAP, PATJ,
RAB1A, WDR45B, LAMA4, PTPRJ, MARF1, ARFGEF2, ZNF292, KDM5B, MXI1, BIRC6, NDE1, OSMR, KCMF1, SREBF2, LRP1B, PHF21A, PJA2, ARID2, GNPDA1, SUCO, ANXA2, MAP3K2, MARK3, CAB39, HOOK2,
FGD6, ABLIM1, UVRAG, ZMYM2, RASA2, SMURF1, TLK1, PTPN12, KMT2A, BIRC3, SCD, SMG1, ATP13A3, LDHA, PPFIA1, EGLN3, NIPBL, DSPP, BBX, IFNGR2, BZW1, HBP1, AHNAK, TENT5A, NCKAP1
